# FGFR3 mutant rat GSE2606 sample 1862

Organism: Rattus norvegicus
Source: Enrichr library Gene Perturbations from GEO
Set type: genes differentially expressed after knockdown, knockout, mutation or overexpression of the named gene
Resource: http://www.ncbi.nlm.nih.gov/geo/

Up-regulated or higher (316):
Acaa2, Acat2, Acly, Adm, Ago2, Ak4, Akr1b1, Aldoa, Aldoc, Anxa2, Anxa5, Ap1s1, Ap2m1, Apex1, Arc, Arpc1b, Atp1a1, Atp1b1, Atp2a3, Atp5f1a, Atp5mc2, Atp5po, Atp6ap1, Atp6v0c, Atp6v1b2,
Atp6v1f, Atp9b, B2m, Bad, Bax, Bex3, Bin1, Bnip3l, C2cd4b, Cadm1, Capns1, Cbfb, Ccng1, Cct3, Cd151, Cd63, Cd9, Cdc37, Cdipt, Cdkn1a, Cga, Chga, Chgb, Chrna3, Churc1,
Cited1, Ckb, Clcn3, Cox4i1, Cox5a, Cox6a1, Cox8a, Coxfa4, Coxfa4l2, Cr1l, Crip2, Crmp1, Csnk2b, Cstb, Cyc1, Cyp51, Dcakd, Ddc, Ddx39a, Dtd1, Dynll1, Dynlrb1, Dynlt1, Eaf1, Eef1a1,
Egr1, Eif2b2, Eif2b4, Eif2s1, Eif3b, Elob, Emb, Eno1, Epcam, Erp29, Fabp5, Fau, Fbxo2, Fdps, Fev, Fkbp1a, Fnta, Foxk2, Fth1, G6pd, Gaa, Galnt6, Gapdh, Gch1, Gdi1,
Gnb2, Gpx1, Gpx4, Grn, Grpel1, Gsto1, Hes1, Higd1a, Higd2a, Hmga1, Hmgcs1, Hsp90ab1, Hspa8, Hspb1, Hsph1, Id1, Id2, Idh1, Igfbp6, Insig1, Kars1, Krt18, Krt8, Larp1b, Ldha,
Ldlr, Lgals1, Lgals3, Litaf, LOC100361259, LOC100362049, Rps24l7, Micos13, Mydgf, Scd3, Rpl32l3, Cox6b1, Rpl23a-ps20, Madd, Mapk3, Mapk8ip2, Mif, Mpc1, Msmo1, mt-Atp6, Mvd, Myl12a, Ndufb10, Ndufb3, Ndufb8,
Ndufc1, Ndufc2, Ndufs8, Nedd8, Ngfr, Nme1, Npepps, Nrn1, Nsfl1c, Ntrk1, Nutf2, Odc1, Olfm1, Nupr1, Pabpc4, Paics, Pgam1, Pkm, Polr2g, Polr2i, Ppp1r2, Ppp2r1a, Ppp2r5a, Ppt2, Prdx2,
Prep, Prkar1b, Prmt1, Prph, Prpsap1, Psma4, Psma6, Psmb1, Psmb3, Psmb4, Psmb5, Psmb6, Psmc1, Psmc2, Psmc3, Psmc4, Psmc5, Psmd1, Psme1, Psme2, Pttg1ip, Qdpr, Rab11fip3, Rab6a, Rack1,
Rap1b, Ret, Bacc1, Adissp, RGD1562409, Rhoa, Rhob, Rph3al, Rpl10a, Rpl11, Rpl13a, Rpl15, Rpl17, Rpl17-ps1, Rpl18, Rpl18a, Rpl19, Rpl22, Rpl23, Rpl24, Rpl26, Rpl27, Rpl28, Rpl29, Rpl36,
Rpl37, Rpl41, Rpl6, Rpl7a, Rpl8, Rpl9, Rplp0, Rplp2, Rpn2, Rps10, Rps11, Rps12, Rps14, Rps15, Rps16, Rps17, Rps18, Rps19, Rps21, Rps23, Rps26, Rps27a, Rps27l, Rps3, Rps4x,
Rps6, Rps8, Rps9, S100a1, S100a10, S100a4, Scd, Scg3, Sdc1, Sdcbp, Serpine1, Set, Sigmar1, Slc16a3, Slc18a1, Slc25a1, Slc25a4, Slc25a5, Slc35b1, Slc3a2, Snd1, Snrpel1, Spint2, Spr, Sqle,
Stx1a, Sub1, Tagln3, Taldo1, Tesc, Tgfb1, Th, Thy1, Timm17a, Timm23, Tma7, Tmem255b, Tmem59, Tmsb10, Tomm20, Tomm6, Tpi1, Trappc1, Trim8, Tspan17, Tst, Tuba1a, Tubb5, Tubb2b, Txn2,
Uba52, Ubb, Uchl1, Ucp2, Uqcc2, Uqcr11, Uqcrfs1, Vamp3, Vgf, Vps29, Xpnpep1, Ywhab, Ywhae, Ywhag, Ywhah, Ywhaz

Down-regulated or lower (283):
Acox1, Acp5, Actb, Actg1, Adgrl1, Adora2a, Ahcy, Ahnak, Akap12, Akap8, Akr1a1, Akt1, Aldh1a1, Aldh7a1, Anapc5, Apbb1, Aph1a, Aplp2, App, Arf5, Arhgap1, Atic, Atp5f1b, Atp5f1e, Atp6v0a1,
Bak1, Basp1, Bcat1, Bok, Bsg, Cabin1, Cacna2d1, Cadps, Calm2, Calu, Canx, Casp2, Ccnd1, Ccnd2, Cd24, Cdk4, Ceacam1, Ceacam4, Cebpb, Clu, Cnppd1, Colq, Copz1, Coro1b, Cox4i2,
Cox7a2, Cox7a2l, Cpeb1, Cpq, Cpz, Csf2rb, Csnk1g2, Csrp1, Cst3, Ctbp1, Ctdsp1, Ctsb, Cuta, Cxcl14, Cyth3, Dapk2, Ddrgk1, Dlg4, Dlgap5, Dlk1, Doc2b, Drd3, Dut, Eef1a2, Eef2,
Egln3, Ehmt2, Eif3d, Eif4a2, Eif4g2, Eif5b, Emd, Epn1, Ercc1, Fabp6, Fcgrt, Fez1, Flot2, Fosl2, Ftl1, Glul, Gnas, Gng10, Gse1, Gstm1, Gstm2, Gstm7, Gtf3c1, H2az1, Hand1,
Hand2, Hdlbp, Hmgb1-ps33, Hmgb2, Hnrnpa3, HNRNPA3-PS1, Hnrnpab, Hnrnpu, Hsf1, Hsp90aa1, Hspd1, Id3, Idh2, Ifitm3, Il4r, Itgb1, Ivd, Kcnk3, Kifc1, Klf6, Kyat1, Lamp1, Lgals3bp, Lmna, LOC100361879,
LOC100363434, LOC100364212, RT1-CE15, C19h19orf53, RT1-T24-4, Rnf130, H2az2, LOC687048, Lpl, Lta4h, Macroh2a1, Man2c1, Mapk14, Matr3, Mdh1, Med25, Mef2d, Mgst1, Morf4l2, Mrfap1, mt-Co1, mt-Co2, mt-Co3, mt-Cytb, mt-Nd1,
mt-Nd2, mt-Nd4, mt-Nd5, Mt1a, Mt2, Mthfd1, Myh9, Mylk2, Myo1c, Naa15, Napa, Ndrg4, Ndufa5, Ndufa8, Ndufb4, Ndufb9, Ndufv2, Nedd4, Nefm, Nfic, Nnat, Nnt, Nop58, Nrg2, Nsg1,
Nucb1, Nucleolin, Nxf1, Oaz1, Olr1469, P2rx2, Pacs1, Pcna, Pebp1, Pgf, Phox2a, Pim3, Plcg1, Pola2, Pold1, Polr2a, Polr3k, Pomp, Por, Ppia, Ppp1ca, Ppp2cb, Prdx6, Prkag1, Psap,
Psmb2, Ptbp1, Ptgr1, Ptms, Ptp4a1, Ptpn23, Ptprn, Pttg1, Pygb, Rab7a, Ralgds, Rbbp7, Rbck1, Rbp4, Reep2, Resp18, Rpl8l1, Hmgb2l2, Pdxkl1, Rgs4, Rnaseh2a, Rnf4, Rpl27a, Rpl35, Rpl39,
Rpn1, Rps15a, Rps2, Rps25, Rps29, Rps3a, Rpsa, RT1-A2, RT1-CE16, RT1-Cl, RT1-DOa, Rt1-ec2, RT1-A, Scg2, Sdha, Serp1, Sgta, Sik2, Sirt2, Slc16a1, Slc29a1, Slc5a5, Slc75a1, Snrk, Snrnp70,
Snrpb, Sod1, Sparc, Srsf5, Ssr3, Stmn1, Supt5h, Syp, Tfrc, Tmem120a, Tmem214, Tnk2, Top2a, Tpt1, Tsc22d1, Tspan3, Tuba1b, Tuba1c, Ubc, Ube2a, Ube2d2, Ube2i, Ubr5, Ubxn1, Unc50,
Use1, Usf2, Vamp2, Vat1, Vdac1, Vegfa, Ywhaq, Zfand6

Study: GSE2606
